Organism: Homo sapiens
Source: Harmonizome dataset LINCS L1000 CMAP CRISPR Knockout Consensus Signatures
Set type: gene perturbation
Association: gene-gene associations by differential expression of gene A following perturbation of gene B
Measurement: gene expression by L1000 assay

Increased expression (250):
CHAC1, HS2ST1, PRAME, GNAS, NIBAN1, CADM1, SMC1A, PRKCA, PLAT, TSPAN7, RALB, AP1S2, ATP6V1D, COCH, GDF15, COL15A1, RELB, CCNB1IP1, COL4A5, LEF1, ENO2, KYNU, QPCT, CHKB, ATF3,
RNF167, SRC, MAL, ACP3, SPRED2, CAMK2N1, COL6A1, SLC7A1, RRS1, ALDH1A2, ITGA6, SERPINB2, CNN3, CD200, TMEM158, ERAP2, GJA1, LCN2, SLC16A1, COPS7A, KDM6A, PSAT1, SOX9, CSRP3, ACTG2,
PDZRN3, ATP2B4, AKT3, ASNS, TARBP1, GREB1, DCT, DDX3X, HSPA12A, COL6A2, PEA15, LARP6, LRIF1, DKK1, PRKACB, GPM6B, RNF144A, DEFB1, BIRC3, FOSB, PCP4, MYO5A, FKBP1A, TUG1, TMEM135,
FZD6, ZNHIT6, GANAB, GALNT12, DPYD, STAM, APLP2, HUWE1, COL9A2, GEM, RGS4, DCBLD2, TLK1, PPM1H, MMP7, IVNS1ABP, LCP1, KCNN4, PHLDA1, INAVA, COL4A6, DDIT3, DLK1, ANXA1, CST1,
DIP2C, KYAT3, MOSPD1, ACTN1, STEAP1, ATRX, UBE2E3, SNX10, AHNAK2, RCAN1, LAMC1, JUNB, ACTB, HOXB7, ALDH1A3, TRIB2, GARS1, SRPX, LAMC2, LYST, NUMB, PLCB1, PLEKHB1, SMARCA1, KIF5C,
IQGAP1, GALC, DKK3, SORBS1, IFRD1, PYGB, TLK2, CSGALNACT1, UPF3B, SH3GLB1, CPD, ASAP1, KLK11, GAS7, ROBO1, INHBB, TSPYL5, ITGA3, IRS2, GAD1, FGFR1, TGM2, TREM1, JAG1, PLBD1,
M6PR, AK4, NCOA1, MLPH, HSPH1, DNMBP, HACD1, DMXL1, MMP8, USP9X, PLD3, ATF4, PPP1R15A, PLTP, LZTS3, ATXN1, SMG7, CRISP3, NCAM1, PFKP, PTPN7, PRKCH, CANX, SLC2A1, NCKAP1L,
MEN1, FEZ1, CCDC47, RIMS3, SLC1A5, HLA-DRB1, PLAU, C14orf132, PUM2, KRT81, SMS, CEMIP, IGFBP5, GCNT3, ZRSR2, STC1, IARS1, HACD2, ZMPSTE24, NPY, PIP5K1B, ITPR1, ANK2, PMEPA1, DVL3,
SELL, ITK, CUL4B, CD82, TMOD1, FLNA, CNN1, ABCA1, SLC7A5, ALG6, TNS3, SYT11, RPIA, SLC25A36, ZC3H15, EIF3M, TNFAIP2, RDH11, UBAP2, ME2, PEG10, SLC18A1, LBH, RPS6KC1, AZIN1,
STK38L, MFF, SORD, KPNA4, FGR, WIF1, MYO1C, STUM, TGFBI, WLS, RIPK2, LIF, ALOX5, PSEN1, HDAC9, OSBPL10, TRIP12, NCF2, SARS1, APBA2, NIPSNAP1, MTIF2, LGR5, TLE4, TYRP1

Decreased expression (250):
MAP7, FIS1, CLU, TIMM22, TNNT1, CXCL14, LIMCH1, ADIRF, LY6E, SCGB1D2, LPCAT1, TSPAN13, CFH, CGA, TFPI, EIF1AY, AZGP1, NNMT, HOPX, EEF1A2, TAGLN, AK1, TMT1A, SCGB2A2, BLNK,
ID1, ECHDC3, KRT18, INSR, TNNI1, CD320, CRABP1, HSPB8, TFF1, IMPA2, IRX5, KCNJ15, PXMP2, SERPING1, KLF6, TNNI2, SAMSN1, HMGN3, KDM5D, ENPP2, TNNC1, DDX3Y, SDC2, SCGB2A1, BMP2,
BST2, AMDHD2, SEMA6A, SLIT2, OLFM1, HEBP2, MMP3, MB, ESR1, GNAI1, ISYNA1, PON3, SPINK2, CHI3L1, MTCL1, MBOAT7, FUT1, TFF3, KRT19, NOTCH2NLA, CKS2, ADH1C, PYCARD, ENPP1, AKR1C1,
HOXC6, CACNA2D2, AUTS2, MFAP2, EGFL7, CYP2B6, IFITM2, IL7R, SFTPB, FBN2, COMP, CYB5R2, TNNT3, TXNIP, SLC38A1, PCDH17, RTN2, ZNF423, OPHN1, IER3IP1, ZBTB18, TPM3, LGALS13, PPP1R14B, FKBP11,
ITGBL1, ADGRE2, GAMT, PXDN, C4BPA, CISH, UGT2B15, VAMP8, EVA1B, ZNF721, AKR1C3, LTF, WSB1, SDC1, SLC16A6, ORM1, ECI1, SELENOP, KLHL41, TGFB3, ENG, TMEM176B, FAM13A, PBK, TMSB15A,
ZNF586, GPX4, TXN, MDFIC, NDUFS6, MYL1, NTHL1, ELOB, MGP, NXN, ZNF160, POR, MACROD1, TNFAIP6, CXCL13, MMP15, MUC2, TMPRSS4, CCND1, VPREB1, ELN, JAG2, IGFBP2, PSMD4, GLCE,
CCN2, MYL11, CEMIP2, ZNHIT1, COX17, FPR1, TTN, CCL21, MRPL28, MXRA7, ALDOA, TYMP, DSP, PLXND1, STAB1, MYH2, RNASE1, RARRES2, RAB40B, TBCD, CYP2C8, CRIP1, KCNE4, TUSC3, ZBTB20,
SCAF11, STUB1, ERG, IFIT1, SEL1L3, GAB2, SOWAHC, PTPRN2, RASIP1, SIVA1, BIN1, RFTN1, ALPL, ASMTL, TIMP1, CRIM1, PTP4A2, TPM2, SELENOW, AGTR1, PROS1, PDZK1, ALB, GBA1LP, DCPH1,
RASGRP2, TNNC2, LRP2, NME3, DDAH2, CLEC3B, PGGHG, MYL2, MYOT, TMEM14A, DSTN, ANOS1, GUSB, HBP1, SNRNP25, HPR, COL4A3, ABCA3, TXNDC9, CD52, CRLF1, HYI, EPHB4, REX1BD, CBX1,
CDKN1B, DSE, CEP43, TCTN2, SULT1A2, CHODL, PON1, TSEN34, SYNC, TK1, FBXW12, GTSE1, PTP4A3, INSM1, PRR11, MRPL11, MYL6B, RAB13, DAB2, UGT2B4, NDUFB7, DYNLT1, COX7A1, DTYMK, SELENBP1

Gene list: MEF2D
myocyte enhancer factor 2D. This gene is a member of the myocyte-specific enhancer factor 2 (MEF2) family of transcription factors. Members of this family are involved in control of muscle and neuronal cell differentiation and development, and are regulated by class II histone deacetylases. Fusions of the encoded protein with Deleted in Azoospermia-Associated Protein 1 (DAZAP1) due to a translocation have been found in an acute lymphoblastic leukemia cell line, suggesting a role in leukemogenesis. The encoded protein may also be involved in Parkinson disease and myotonic dystrophy. Alternative splicing results in multiple transcript variants. [provided by RefSeq, Oct 2012] (NCBI Entrez Gene Database, 4209)
Link: https://ncbi.nlm.nih.gov/gene/4209
